CPC009 MCF7 6H-BRD-K40373196-10.0
Homo sapiens, Enrichr library LINCS L1000 Chem Pert

Set type: genes differentially expressed after treatment with a drug or compound
Resource: https://clue.io/

Up-regulated or higher (64):
- AASS (aminoadipate-semialdehyde synthase)
- ADCK2 (aarF domain containing kinase 2)
- ADH5 (alcohol dehydrogenase 5 (class III), chi polypeptide)
- ADRA1A (adrenoceptor alpha 1A)
- ALG12 (ALG12 alpha-1,6-mannosyltransferase)
- ANXA11 (annexin A11)
- AOX1 (aldehyde oxidase 1)
- APOE (apolipoprotein E)
- ARHGAP12 (Rho GTPase activating protein 12)
- ASRGL1 (asparaginase and isoaspartyl peptidase 1)
- ATP6V1E1 (ATPase H+ transporting V1 subunit E1)
- BBLN (bublin coiled coil protein)
- C11orf71 (chromosome 11 open reading frame 71)
- C5 (complement C5)
- CALM1 (calmodulin 1)
- CALY (calcyon neuron specific vesicular protein)
- CCL25 (C-C motif chemokine ligand 25)
- CEP76 (centrosomal protein 76)
- CHST5 (carbohydrate sulfotransferase 5)
- CLEC4M (C-type lectin domain family 4 member M)
- CNTN1 (contactin 1)
- DBH (dopamine beta-hydroxylase)
- DDX28 (DEAD-box helicase 28)
- DHTKD1 (dehydrogenase E1 and transketolase domain containing 1)
- DICER1 (dicer 1, ribonuclease III)
- DKFZP434A062 (uncharacterized LOC26102)
- DOCK6 (dedicator of cytokinesis 6)
- DRAM1 (DNA damage regulated autophagy modulator 1)
- DTX2 (deltex E3 ubiquitin ligase 2)
- ECD (ecdysoneless cell cycle regulator)
- EDA (ectodysplasin A)
- EPAS1 (endothelial PAS domain protein 1)
- ERLIN1 (ER lipid raft associated 1)
- FAM234B (family with sequence similarity 234 member B)
- FOXC2 (forkhead box C2)
- FRS3 (fibroblast growth factor receptor substrate 3)
- GDI2 (GDP dissociation inhibitor 2)
- HSPH1 (heat shock protein family H (Hsp110) member 1)
- IGHM (immunoglobulin heavy constant mu)
- IL16 (interleukin 16)
- INVS (inversin)
- ITGB3 (integrin subunit beta 3)
- KIF1B (kinesin family member 1B)
- LOX (lysyl oxidase)
- LOXL1 (lysyl oxidase like 1)
- MAPKAPK5-AS1 (MAPKAPK5 antisense RNA 1)
- MELK (maternal embryonic leucine zipper kinase)
- MTMR7 (myotubularin related protein 7)
- NR0B1 (nuclear receptor subfamily 0 group B member 1)
- NR0B2 (nuclear receptor subfamily 0 group B member 2)
- OSER1 (oxidative stress responsive serine rich 1)
- PKP3 (plakophilin 3)
- PRB1 (proline rich protein BstNI subfamily 1)
- PRDX6 (peroxiredoxin 6)
- PRPF18 (pre-mRNA processing factor 18)
- PTK2B (protein tyrosine kinase 2 beta)
- RNF34 (ring finger protein 34)
- RPA2 (replication protein A2)
- SLC27A3 (solute carrier family 27 member 3)
- SLC5A6 (solute carrier family 5 member 6)
- SSBP2 (single stranded DNA binding protein 2)
- TBC1D1 (TBC1 domain family member 1)
- TGM2 (transglutaminase 2)
- UBE2C (ubiquitin conjugating enzyme E2 C)

Down-regulated or lower (31):
- BABAM2 (BRISC and BRCA1 A complex member 2)
- ANKRA2 (ankyrin repeat family A member 2)
- CR2 (complement C3d receptor 2)
- ESRRA (estrogen related receptor alpha)
- IARS2 (isoleucyl-tRNA synthetase 2, mitochondrial)
- CCNC (cyclin C)
- CD40 (CD40 molecule)
- BAHD1 (bromo adjacent homology domain containing 1)
- CD8A (CD8 subunit alpha)
- AKR7A2 (aldo-keto reductase family 7 member A2)
- EPB41L1 (erythrocyte membrane protein band 4.1 like 1)
- PLK1 (polo like kinase 1)
- ADGRB1 (adhesion G protein-coupled receptor B1)
- OPLAH (5-oxoprolinase, ATP-hydrolysing)
- CNIH1 (cornichon family member 1)
- EXOC3 (exocyst complex component 3)
- ZNF451 (zinc finger protein 451)
- CAPRIN1 (cell cycle associated protein 1)
- PGRMC1 (progesterone receptor membrane component 1)
- EYA2 (EYA transcriptional coactivator and phosphatase 2)
- FCMR (Fc mu receptor)
- ITFG1 (integrin alpha FG-GAP repeat containing 1)
- RPA3 (replication protein A3)
- FCER2 (Fc epsilon receptor II)
- CFTR (CF transmembrane conductance regulator)
- IGFBP1 (insulin like growth factor binding protein 1)
- TBP (TATA-box binding protein)
- PPID (peptidylprolyl isomerase D)
- IFT81 (intraflagellar transport 81)
- EID1 (EP300 interacting inhibitor of differentiation 1)
- CAPNS1 (calpain small subunit 1)
